# BAY1125976_CHP-212

Organism: Homo sapiens
Source: Harmonizome dataset Tahoe Therapeutics Tahoe 100M Perturbation Atlas
Set type: drug perturbation
Association: gene-drug perturbation associations by differential expression of gene following drug perturbation
Measurement: gene expression by RNA-seq

BAY1125976 perturbation in CHP-212 cell line (Tahoe Therapeutics)

Increased expression (100):
VCL EXT1 AKAP12 HSP90B1 HSP90AB1 VIM PTMA ZSWIM6 RPL23 TLE4 DDX1 LSAMP NALF1 RPS6 FMN1 HSP90AA1 MYH9 RPL19 ACTG1 TPT1 RPS3 NAP1L1 RPS12 RPLP1 RPL37A
RPL26 RPL31 NRG1 EIF1 RPL35A SLIT2 MYCN MYO1E RACK1 HSPA5 PTPRD SRRM2 CRH PDE3A RPS19 TMSB10 GLCCI1 SP100 B2M NPAS2 RPS27 LIMA1 TIMP3 ASPH ENO1
TPM4 PPP1R15A RPS8 PDLIM5 PITPNC1 NPM1 MACF1 IMMP2L RPS17 IER3 RPL36 THSD4 FERMT2 SIK2 MCL1 HNRNPA2B1 TPM1 HNRNPA1 PTPRK LPP STK38L RPL7 ADAMTS1 RPS24 RPLP0
VMP1 BCAS3 EEF2 TCF7L2 SET RPL13A RPL17-C18orf32 HNRNPU HSPA8 RIGI RPL34 TPI1 INTS6 RPS29 RNF213 RPS14 RPL7A FNDC3A RPS25 RPL4 STAT3 HSPD1 EGR1 BPTF RPL35

Decreased expression (100):
IGF2, HELZ, MEIS2, CDH10, ZNF292, NPEPPS, GULP1, LPIN1, WDR45B, C1orf21, SOS1, RBPJ, FAM13A, ADGRG6, FNBP1, MARCHF6, TENT5A, NAMPT, SCN9A, NUFIP2, HIF1A, AKT3, TNKS, OGA, REV3L,
TBL1XR1, PHIP, BRWD1, ZMYM2, MIS18BP1, GPCPD1, NUP58, PFKFB4, ASPM, TENT4A, PDS5B, CD55, CD36, USP3, XPO1, GNG2, LCORL, UBA6, GBE1, CEP95, RNF145, PRTG, ASCC3, SRP54, FNDC3B,
MLLT10, AOPEP, DHX9, WSB1, USP9Y, CCNL1, PTEN, RFX7, QKI, MAP3K1, WAC, SSBP2, INSIG2, MEF2A, FCHSD2, NEK7, SEC31A, NDRG1, PHF21A, CDK8, PPM1D, PAN3, KCTD3, RTN4, EYA1,
CDK19, HAND2, ADAM9, CDC27, GNA13, TOB1, PCNX1, FKBP1A, SUCO, NBAS, AUH, KLHL24, TAF1D, PCDH9, KMT2C, ZNF148, DHX15, MED23, PIBF1, NKTR, PTK2, MXI1, TOP2A, VPS54, GPC5
